# BRD-A58048407_-666_A375_6.0_h_10.0_um

Organism: Homo sapiens
Source: Harmonizome dataset LINCS L1000 CMAP Signatures of Differentially Expressed Genes for Small Molecules
Set type: small molecule perturbation
Association: gene-small molecule associations by differential expression of gene following small molecule perturbation
Measurement: gene expression by L1000 assay

Increased expression (38):
ALDH1A1, UPF3A, CTSE, PGC, ALDH3A1, ZDHHC11, CDKN1C, LMO2, CLDN18, HBB, TECR, HMOX1, GPRC5A, COQ8A, SLC39A14, DUOX2, ALDH2, LRP4, GDF15, IGHM, S100P, FABP4, SFRP1, ABCC5, CD24,
TCN1, TFF3, FCN1, HOPX, 1060P11.3, SLC27A3, GATM, MIR22HG, GOLM1, CXCL8, ANK2, FKBP11, SORD

Decreased expression (22):
ASS1, C1QA, CARD10, CCL8, CHST1, DNTTIP2, GATA3, HSPA8, IDO1, KRT14, KRT18, KRT23, LY6E, MAGEA3, MAGEA6, NMU, PFN2, PLCB3, TDO2, TFAP2A, ZNF331, ZNF91
